# cerebral palsy DOID-1969 human GSE31243 sample 878

Organism: Homo sapiens
Source: Enrichr library Disease Perturbations from GEO
Set type: genes differentially expressed in disease samples or models against controls
Resource: http://www.ncbi.nlm.nih.gov/geo/

Up-regulated or higher (312):
ABCA8 ACADVL ACSL1 ACTB ACTC1 ACTG1 ACTN2 ACTN3 ACTR10 ADSL ALAS1 ALDH9A1 ALPK3 ANK1 ANK2 ANXA1 ANXA2 APOBEC2 ATF4 ATP1A2 ATP5F1C ATP5MC1 ATP5MC2 ATP5ME ATP5PB
BCL6 BLCAP BNIP3 BTF3 BZW2 C1S CAB39 CACNA1S CACNB1 CACNG1 CAND2 CAPN3 CAPNS1 CASQ1 CASQ2 CAV1 CAV3 CD63 CD99 CFD CFL1 CHKB-CPT1B CILP CIRBP CLEC3B
CMPK1 COL15A1 COL1A1 COL1A2 COL21A1 COL3A1 COL4A1 COL4A2 COL6A3 COQ8A COX5A COX6A2 COX6B1 COX7A2 COX7A2L CRYAB CS CSDE1 CSRP3 CST3 CSTB CXCL14 CYB5R1 CYB5R3 DARS1
DBNDD2 DDX5 DEPTOR DES DIP2C DLK1 DOK5 DYNLT1 ECH1 EEF1A1 EEF1A1P9 EIF1 EIF1AY EIF3K EIF3L ENAH ESYT1 FABP4 FABP5 FBN1 FBP2 FEZ2 FHL2 FLNC FN1
FSTL1 FTL GABARAP GNG5 GPD1L GYG1 GYS1 H3-3B H3P6 HACD1 HADH HADHA HADHB HBA1 HBB HEBP2 HERC1 HMGN2 HMGN3 HNRNPA1 HNRNPA1P10 HNRNPA2B1 HSDL2 HSPA1A HSPA5
HSPA8 HSPB3 HUWE1 IFITM1 IFITM3 IFRD1 IGF2 IGFBP7 IL32 IMPDH2 ITM2A JUND KARS1 KLHDC2 KLHL41 LAPTM4B LIMCH1 LPL LUM MAP3K7CL MFAP5 MGP MGST3 MIR22HG MMADHC
MMP2 MORF4L1 MRPL3 MRPL33 MTCH1 MXRA7 MYBPC1 MYF6 MYH7 MYL12A MYL12B MYL3 MYL6 MYL6B MYLK3 MYO18A MYOM1 MYOM2 MYOT MYOZ2 NACA NBPF10 NBPF15 NDN NDUFA10
NDUFA9 NDUFS4 NEB NFE2L1 NGRN NIPSNAP3B NMRK2 NNMT NOP53 NPR3 NRAP NSA2 NT5C2 ODC1 OLA1 OPTN OSBPL11 OXA1L P4HB PABPC4 PADI2 PAIP2B PALLD PALMD PCNT
PDK4 PDLIM1 PDLIM3 PDLIM5 PHB2 PLA2G4C PMP22 PNRC1 POLR1D PPA2 PPIA PPM1B PPP1R1A PPP2CA PPP2R3A PPP3CA PRDX4 PRPF8 PSMD7 PTP4A3 PVALB PYGM RAC1 RBM39 RBX1
REPIN1 RETREG1 RND3 RPL10A RPL17 RPL21 RPL24 RPL27 RPL29 RPL3 RPL32 RPL34 RPL35 RPL36 RPL36A RPL5 RPL7A RPS12 RPS13 RPS16 RPS17 RPS19 RPS20 RPS23 RPS26
RPS27 RPS29 RPS3A RPS4X RPS4Y1 RPS5 RPS7 RPSA RTRAF RYR1 S100A10 SDCBP SDHA SEPTIN2 SET SGCA SLC19A2 SLC2A5 SLC38A2 SMARCD3 SMPDL3A SMPX SNRPD2 SNRPG SPAG7
SPARC SPTB SRPK3 SVIL TBCA TFRC TLE5 TMA7 TMEM47 TMEM70 TMOD1 TMSB10 TMT1A TNNC1 TNNI1 TOMM6 TOMM7 TPM2 TPM3 TRIB1 TRIM8 TRMT5 TSC22D1 TSG101 TUBA1A
TUBA1B UBA52 UBAP2 UNC13B UQCRC2 USP13 VAPA VIM XPO1 YWHAQ ZDHHC11 ZNF423

Down-regulated or lower (288):
ACADM, ACAT1, ACTA1, ACYP2, AGL, AHSA1, AK1, ALDH5A1, ALDOA, AMPD1, ANKRD46, ANXA6, APIP, APOD, AQP1, ARL5A, ARL6IP5, ART3, ASNSD1, ATP2A1, ATP5F1A, ATP5IF1, ATP5MJ, ATP5PF, ATP6V1G1,
AURKAIP1, B2M, BHLHE41, CA3, CALM1, CAPZA2, CCDC69, CD59, CDKN1B, CEBPB, CEBPD, CHCHD3, CKM, CKMT2, CNBP, COPS5, COQ9, COX17, COX5B, COX6C, COX7A1, COX7B, COX7C, COXFA4, CRYM,
CUTC, CYCS, DCAF6, DDX3X, DEXI, DGCR6, DLST, DNAJC7, DUSP26, EEF2, EIF1B, EIF2S3, EIF3E, EIF4A2, EIF4G1, ENO3, FAU, FBXO3, FDFT1, FHL1, FKBP5, FMO2, FTH1, FTH1P5, FXR1,
GAPDH, GATM, GDE1, GHITM, GLRX, GLUL, GMPR, GNAS, GOT1, GPX3, GRB10, GSTM3, GTF2IP1, H1-0, H2AZ1, H4C3, HBS1L, HMGB1, HOMER1, HOXA10, HSD17B12, HSF2, HSP90AB1, HSPA2, HSPA9,
HSPB1, IDH2, IGFBP5, IMPA2, IRS1, ISCU, KAT2B, KCMF1, KCNS3, KIAA0232, KPNA3, KTN1, LAPTM4A, LDHA, LOC653513, MAOA, MB, MCL1, MDH1, MDH2, MKNK2, MLEC, MLLT11, MN1, MRPS15,
MRTFB, MT1HL1, MT1X, MT2A, MYBPC2, MYH1, MYH2, MYL1, MYL2, NAA50, NACA4P, NDRG2, NDUFA1, NDUFA3, NDUFA5, NDUFA7, NDUFAF1, NDUFB1, NDUFB4, NDUFC1, NDUFS2, NDUFS8, NDUFV2, NEDD4, NEDD8,
NEK7, NFIC, NIBAN1, NOAZFP, NPY6RP, NR1D2, NRIP1, NUCKS1, NUTF2, OAT, OAZ1, OAZ2, OGDH, OSBPL1A, PCBP1, PCMT1, PCYOX1, PDAP1, PDLIM2, PDP1, PDZRN3, PFKFB3, PFKM, PGAM2, PGK1,
PGM1, PHF10, PHKB, PHTF2, PHYH, PITX2, PKIA, PKM, PLN, POPDC3, PPP1CC, PPP1R3A, PRDX1, PRDX3, PRKAB2, PRKAG1, PRMT1, PRPS1, PRSS23, PSAP, PSMA4, PSMB5, PSMB6, PSMC3, PSMD3,
PSTPIP2, PTGES3, QDPR, RAB5IF, RACK1, RAD23A, RAD23B, RGS5, RHOB, RHOBTB1, RNF146, RNF34, RORA, RPL13, RPL13A, RPL13AP6, RPL26, RPL3L, RPL6, RPL8, RPL9, RPLP1, RPS15A, RPS2, RPS25,
RPS3, RPS8, RSL24D1, RTN2, RTN4, SDHC, SDHD, SELENOP, SELENOW, SERINC1, SGCB, SH3BGR, SLC16A1, SLC25A11, SLC25A12, SLIRP, SLN, SOD1, SRP14, SRP9, ST13, STARD7, SUCLA2, SUCLG1, SYNE2,
TCAP, TEAD1, TMEM230, TMEM59, TMSB4X, TNKS2, TNNI2, TNNT1, TNNT3, TOB1, TPRKB, TSC22D3, TSPAN3, TSPAN8, TSPYL1, TTN, TXNIP, U2AF1, UBA1, UBB, UBE2D1, UBE2G1, UQCR10, UQCRC1, UQCRFS1,
USP2, VBP1, VDAC1, VDAC3, VTI1B, WWP1, XIST, YBX1, YBX3, ZBTB18, ZBTB38, ZCCHC24, ZNF91

Study: GSE31243
